Set: CPC017 HEPG2 6H-kf 38789-10.0
Species: Homo sapiens
Database: Enrichr library LINCS L1000 Chem Pert
Set type: genes differentially expressed after treatment with a drug or compound
Resource: https://clue.io/

Up-regulated or higher (86):
NUDT21 SYNGR3 ZNHIT6 F11R FERMT2 C2 ASPN CCHCR1 ZNHIT2 AOX1 HTR5A ZNF79 ASMTL SPAG7 ARHGAP28 IKBKB HEBP1 ACSBG1 MMP1 COMT ZSCAN12 PPARG HLF GPR65 CHD8
ALDH3A2 DNASE1L1 CDC40 BBS4 LOXL3 ACTL8 GAA KIF5C ZNF783 SLC5A6 PLEKHH3 DNAH6 ARHGEF3 ARPC2 GRM1 JPT2 UBE2J1 CCDC106 APEH COL1A1 MVB12B CITED2 CEP85 ATG9A HLTF
CALM1 HNF4G DNAI2 DERA CROCC EHMT1 SLC27A3 CHRNA9 CCL19 GYG2 GNL3L CENPS EIF4E2 CREB3L1 DKK3 SH3BP5 CCR9 CCL5 BATF AP1M2 REG1CP ATP2B3 DSG2 FGF5 HNRNPH2
COPZ2 IKBKE CD86 CAPZA2 MIR9-1HG ASIC2 PKP3 ATP11A BGN LAMP5 ZYX

Down-regulated or lower (52):
CRISP3, NPBWR2, GJD2, RASA1, IL25, CD164, GZMK, TCF12, CALCRL, DHRS2, NFIB, IARS2, FRS2, ACTL7A, FGA, OR1D2, ST3GAL6, NR2F6, ERG28, AFF1, MTMR7, LHFPL6, DPYSL4, PNLIPRP2, LOC100508797,
ZNF821, ITSN1, COX7A2, AGPAT5, ALPG, ADAMTS8, ASS1, EPS8, BZW1, ARTN, CDK10, RPL39L, ITPK1, ITCH, ZNF83, ICAM3, COL2A1, ABR, PSMD10, CRYZ, PPP2R5D, LDHC, NRTN, MAP2K2, IGFBP1,
EYA2, PRB1
